CPC012 ASC 24H-vu0418946-2-10.0
Homo sapiens, Enrichr library LINCS L1000 Chem Pert

Set type: genes differentially expressed after treatment with a drug or compound
Resource: https://clue.io/

Up-regulated or higher (173):
ABCA4, ABCA5, ABCA6, ADCY9, ADCYAP1, ADSL, AK2, AKAP13, AKR1B1, AKT1, APMAP, APOE, APOOL, ARHGAP19, ARHGAP22, ARHGEF6, ARID1A, ARID5B, ARL4A, ARSD, ASB4, ASIC2, ASMTL, ATP11A, ATP2C1,
ATP5F1D, ATXN10, BATF, BAX, C5, CA6, CACTIN, CAPG, CARMIL1, CBFA2T2, CCDC177, CCL11, CCL25, CCND2, CCR9, CD84, CDC14B, CDC40, CDK2, CDKN2D, CEP83, CEP85, CERS4, CETN1, CFH,
CHML, CHMP4A, CHMP6, CHRNB1, CLCNKB, CLDN7, CLN5, CLSTN3, COL1A1, CORIN, CPD, CTDP1, CTDSP1, CYP2R1, CYP39A1, DCTN5, DDB1, DDB2, DDX28, DHRS12, DICER1, DLGAP4, DNAJA2, DNAJC9, DOCK6,
DPM2, DSG2, DTL, DTNA, E2F2, EI24, ELAC2, EMC7, ENDOU, ENPP1, EP400, ERG, FAIM, FAM163A, FCGR2C, FLJ42627, FOXC2, FOXG1, FOXI1, GABRP, GADD45B, GHR, GNG13, GOLGA2, GPER1,
GPR22, GRM8, GUCY1B1, GUCY1B2, GYS1, HADHA, HAVCR1, HCG4B, HEMK1, HLA-DRA, HNF4G, HSD17B11, HTR5A, HUNK, HUS1, IGHM, IL15, ITGA4, ITGB1, ITGB5, ITIH4, JPT2, KCNK7, KIR2DS5, KLHL26,
KRIT1, LHCGR, LONP2, MPC2, NFYA, NKAPD1, NOS3, NOX4, NPM1, NR1H2, NRG1, NUDT21, OAT, P4HTM, PAX4, PHKB, PKIG, PLCE1, PNP, PPIL2, PPP6R1, PRKX, PROS1, PSMB8, PTK2B,
RAB3GAP1, RAD50, RFC2, RHOV, RNASEH2A, RNH1, SGF29, SLC29A1, SMC1A, SPP1, STIMATE, SYK, TAF1A, TCOF1, TCP11L1, TMEM230, TMEM97, UBE2C, UBQLN2, WIPF2, WWC2, ZC3H7B, ZNF589

Down-regulated or lower (109):
- ADCY1 (adenylate cyclase 1)
- ADGRB3 (adhesion G protein-coupled receptor B3)
- AGPAT5 (1-acylglycerol-3-phosphate O-acyltransferase 5)
- AKAP10 (A-kinase anchoring protein 10)
- ALDOA (aldolase, fructose-bisphosphate A)
- AMT (aminomethyltransferase)
- ANKRD12 (ankyrin repeat domain 12)
- APOC4 (apolipoprotein C4)
- APRT (adenine phosphoribosyltransferase)
- ATP2B2 (ATPase plasma membrane Ca2+ transporting 2)
- ATP8B2 (ATPase phospholipid transporting 8B2)
- BAD (BCL2 associated agonist of cell death)
- BAMBI (BMP and activin membrane bound inhibitor)
- BCL6 (BCL6 transcription repressor)
- BHLHE40 (basic helix-loop-helix family member e40)
- BRCA2 (BRCA2 DNA repair associated)
- C2CD2 (C2 calcium dependent domain containing 2)
- CABIN1 (calcineurin binding protein 1)
- CAPRIN1 (cell cycle associated protein 1)
- CASKIN2 (CASK interacting protein 2)
- CASP7 (caspase 7)
- CCNP (cyclin P)
- CD33 (CD33 molecule)
- CD81 (CD81 molecule)
- CDC7 (cell division cycle 7)
- CDK16 (cyclin dependent kinase 16)
- CDSN (corneodesmosin)
- CHRNE (cholinergic receptor nicotinic epsilon subunit)
- CLN3 (CLN3 lysosomal/endosomal transmembrane protein, battenin)
- CMAHP (cytidine monophospho-N-acetylneuraminic acid hydroxylase, pseudogene)
- CR2 (complement C3d receptor 2)
- CSTF1 (cleavage stimulation factor subunit 1)
- CYP3A43 (cytochrome P450 family 3 subfamily A member 43)
- DBT (dihydrolipoamide branched chain transacylase E2)
- DLEC1 (DLEC1 cilia and flagella associated protein)
- DNAH3 (dynein axonemal heavy chain 3)
- DTNA (dystrobrevin alpha)
- DUSP1 (dual specificity phosphatase 1)
- DUSP22 (dual specificity phosphatase 22)
- DZIP3 (DAZ interacting zinc finger protein 3)
- EFCAB14 (EF-hand calcium binding domain 14)
- EFNB3 (ephrin B3)
- EIF3K (eukaryotic translation initiation factor 3 subunit K)
- ENOSF1 (enolase superfamily member 1)
- ENTPD7 (ectonucleoside triphosphate diphosphohydrolase 7)
- EP300 (EP300 lysine acetyltransferase)
- ETV5 (ETS variant transcription factor 5)
- FAM171A1 (family with sequence similarity 171 member A1)
- FAM216A (family with sequence similarity 216 member A)
- GAB2 (GRB2 associated binding protein 2)
- GABRR2 (gamma-aminobutyric acid type A receptor subunit rho2)
- GFAP (glial fibrillary acidic protein)
- GFI1B (growth factor independent 1B transcriptional repressor)
- HACD3 (3-hydroxyacyl-CoA dehydratase 3)
- HIF1A (hypoxia inducible factor 1 subunit alpha)
- HNRNPL (heterogeneous nuclear ribonucleoprotein L)
- HPCAL4 (hippocalcin like 4)
- IHH (Indian hedgehog signaling molecule)
- KCND2 (potassium voltage-gated channel subfamily D member 2)
- KIT (KIT proto-oncogene, receptor tyrosine kinase)
- KLRD1 (killer cell lectin like receptor D1)
- LOC644450
- LSR (lipolysis stimulated lipoprotein receptor)
- LZTS1 (leucine zipper tumor suppressor 1)
- MAPK9 (mitogen-activated protein kinase 9)
- MEF2C (myocyte enhancer factor 2C)
- MYL9 (myosin light chain 9)
- NCK2 (NCK adaptor protein 2)
- NEU2 (neuraminidase 2)
- NGRN (neugrin, neurite outgrowth associated)
- NR2C2 (nuclear receptor subfamily 2 group C member 2)
- NRIP1 (nuclear receptor interacting protein 1)
- NRXN1 (neurexin 1)
- NUS1P3 (NUS1 pseudogene 3)
- OGFOD2 (2-oxoglutarate and iron dependent oxygenase domain containing 2)
- PAK4 (p21 (RAC1) activated kinase 4)
- PIK3C2B (phosphatidylinositol-4-phosphate 3-kinase catalytic subunit type 2 beta)
- PKLR (pyruvate kinase L/R)
- PLPBP (pyridoxal phosphate binding protein)
- PRKACA (protein kinase cAMP-activated catalytic subunit alpha)
- PVR (PVR cell adhesion molecule)
- RACK1 (receptor for activated C kinase 1)
- RECK (reversion inducing cysteine rich protein with kazal motifs)
- REEP4 (receptor accessory protein 4)
- REX1BD (required for excision 1-B domain containing)
- SLF2 (SMC5/6 complex localization factor 2)
- SOX11 (SRY-box transcription factor 11)
- STAT5B (signal transducer and activator of transcription 5B)
- STX4 (syntaxin 4)
- TBC1D15 (TBC1 domain family member 15)
- TLE1 (TLE family member 1, transcriptional corepressor)
- TMEM242 (transmembrane protein 242)
- TMEM268 (transmembrane protein 268)
- TXNDC9 (thioredoxin domain containing 9)
- WNT6 (Wnt family member 6)
- YWHAE (tyrosine 3-monooxygenase/tryptophan 5-monooxygenase activation protein epsilon)
- ZDHHC6 (zDHHC palmitoyltransferase 6)
- ZMYM2 (zinc finger MYM-type containing 2)
- ZNF232 (zinc finger protein 232)
- ZNF395 (zinc finger protein 395)
- ZNF468 (zinc finger protein 468)
- ZNF783 (zinc finger protein 783)
- ZNF787 (zinc finger protein 787)
- ZNF79 (zinc finger protein 79)
- ZNHIT2 (zinc finger HIT-type containing 2)
- ZNHIT3 (zinc finger HIT-type containing 3)
- ZNHIT6 (zinc finger HIT-type containing 6)
- ZSCAN12 (zinc finger and SCAN domain containing 12)
- ZYX (zyxin)
